CPC006 PC3 6H-quinacrine dihydrochloride dihydrate-10.0
Homo sapiens, Enrichr library LINCS L1000 Chem Pert

Set type: genes differentially expressed after treatment with a drug or compound
Resource: https://clue.io/

Up-regulated or higher (41):
- BET1 (Bet1 golgi vesicular membrane trafficking protein)
- IRF5 (interferon regulatory factor 5)
- MAPKAPK2 (MAPK activated protein kinase 2)
- RASGRP2 (RAS guanyl releasing protein 2)
- HAVCR1 (hepatitis A virus cellular receptor 1)
- BAZ2A (bromodomain adjacent to zinc finger domain 2A)
- SULT1E1 (sulfotransferase family 1E member 1)
- BCL6 (BCL6 transcription repressor)
- LAMP2 (lysosome associated membrane protein 2)
- EIF1 (eukaryotic translation initiation factor 1)
- DMAC2 (distal membrane arm assembly component 2)
- ASGR1 (asialoglycoprotein receptor 1)
- ITPR1 (inositol 1,4,5-trisphosphate receptor type 1)
- GINS2 (GINS complex subunit 2)
- MAPKBP1 (mitogen-activated protein kinase binding protein 1)
- LAMC3 (laminin subunit gamma 3)
- CPNE3 (copine 3)
- DTNA (dystrobrevin alpha)
- PATJ (PATJ crumbs cell polarity complex component)
- LMX1B (LIM homeobox transcription factor 1 beta)
- P2RY13 (purinergic receptor P2Y13)
- KIF5C (kinesin family member 5C)
- PRAMEF12 (PRAME family member 12)
- APOE (apolipoprotein E)
- ITGB5 (integrin subunit beta 5)
- BAX (BCL2 associated X, apoptosis regulator)
- PRAMEF11 (PRAME family member 11)
- MOG (myelin oligodendrocyte glycoprotein)
- CMPK1 (cytidine/uridine monophosphate kinase 1)
- ZNF407 (zinc finger protein 407)
- NUS1P3 (NUS1 pseudogene 3)
- PROM1 (prominin 1)
- NAV2 (neuron navigator 2)
- PDK3 (pyruvate dehydrogenase kinase 3)
- GYG2 (glycogenin 2)
- IDUA (alpha-L-iduronidase)
- CDC45 (cell division cycle 45)
- DMXL2 (Dmx like 2)
- CD40 (CD40 molecule)
- TUBB6 (tubulin beta 6 class V)
- IFNAR1 (interferon alpha and beta receptor subunit 1)

Down-regulated or lower (56):
MYO10, CCHCR1, ARHGAP28, ABCF2, ARPP19, DYRK1B, AAGAB, CLEC4M, DHX29, MIIP, CPS1-IT1, CLDN7, GABRR2, KCND2, HCG4B, AP3D1, ASPH, GRB10, TAF7L, PLA2G15, DERA, FOXG1, HLA-DMA, EGFL6, FGA,
CDC40, ASGR2, AASS, CREB1, EIF3M, SH3BP5, WASHC3, CHMP1B, CHN2, GINS4, SPEN, ARID1A, ASAP2, HSPH1, ACTL7A, NOS3, KIF14, USP6NL, ATF1, CDO1, APMAP, RFX5, LINC01565, AKT3, GJD2,
CNPY2, ZMYM2, C1QA, HERC6, ZNF586, UFM1
